Gene set: BB-40-KK84_10uM
Species: Homo sapiens
Database: Harmonizome dataset NIBR DRUG-seq U2OS MoA Box Gene Expression Profiles
Description: Dose=10uM, N-(6-Aminohexyl)-5-Chloro-1-Naphthalenesulfonamide, Calmodulin Antagonists;K(V)11.1 (erg1) Channel Blockers;K(V)1.5 Channel Blockers targeting CALM1, KCNA5, KCNH2 (Novartis, 5681)
Link: https://pubchem.ncbi.nlm.nih.gov/compound/5681
Set type: drug perturbation
Association: gene-drug perturbation associations by differential expression of gene following drug perturbation
Measurement: gene expression by RNA-seq

Increased expression (12):
- RPLP2 (ribosomal protein lateral stalk subunit P2)
- ABHD14B (abhydrolase domain containing 14B)
- RPS9 (ribosomal protein S9)
- SERF2 (small EDRK-rich factor 2)
- DHPS (deoxyhypusine synthase)
- RPS18 (ribosomal protein S18)
- FKBP1A (FKBP prolyl isomerase 1A)
- CDC20 (cell division cycle 20)
- MAPK12 (mitogen-activated protein kinase 12)
- RPS2 (ribosomal protein S2)
- PRRX2 (paired related homeobox 2)
- NDUFS8 (NADH:ubiquinone oxidoreductase core subunit S8)

Decreased expression (2):
CCN2, EFR3B
